# Mehp 20393 rat GSE4514 sample 3580

Organism: Rattus norvegicus
Source: Enrichr library Drug Perturbations from GEO
Set type: genes differentially expressed after treatment with a drug or compound
Resource: http://www.ncbi.nlm.nih.gov/geo/

Up-regulated or higher (306):
A2m, Abcc3, Acta2, Actb, Actg1, Adam2, Adam32, Adam3, Akap12, Akr1b15, Alas1, Anxa2, Anxa5, Ap3d1, Arf1, Arf4, Arpc5, Ash2l, Atf4, Atp1b1, Atp1b3, Atp5f1c, Atp5mc3, Atp5mk, Atp6v0c,
B4galt6, Bcl10, Bcr, Bok, Btg1, Btg2, Bzw1, C1s, Calm1, Calm2, Calr, Cap1, Catsperz, Cchcr1, Ccl2, Ccl20, Ccn1, Ccn2, Ccnk, Ccnl1, Cct3, Cd59b, Cd63, Cdh2, Cdkn1a,
Cdo1, Cfap97, Cfl1, Chrne, Cic, Clic1, Clic4, Clk1, Cltc, Clu, Cmtm2a, Cnot1, Cog6, Cpt1b, Crat, Crim1, Crisp2, Ctsl, Cx3cl1, Cxcl1, Cxcl10, Cxcl16, Ddx25, Ddx3x, Degs1,
Dnaaf1, Dnaaf5, Dnaja1, Dnajb1, Dsp, Dstn, Dusp1, Dynll1, Efhd2, Egr1, Eif1, Eif3b, Eif4g2-ps1, Eif4g2, Eif6, Emb, Emp1, Enpp3, F11r, Fabp5, Fgl2, Fhl2, Flnb, Fmo5, Fos, Fth1,
Gadd45b, Gbp2, Gbp4, Gnai3, Gpx4, Gstm5, Hamp, HBA1, Hbb-b1, Hnrnpab, Hnrnph1, Hnrnpk, Hsd11b1, Hsp90b1, Hspa5, Hspa8, Hspb9, Hsph1, Icam1, Ier3, Ifitm1, Ifitm3, Ifrd1, Il17ra, Il1a,
Il6r, Il6st, Irf1, Itga6, Itgb1, Jak1, Jak2, Junb, Jund, Kcne1, Kctd10, Kctd16, Krt19, Laptm4b, Lbh, Ldha, Ldhb, Lgals3, Lgmn, Litaf, Hbbl1, LOC100360507, LOC100365106, Fcgr2al1, LOC501476,
Srrt, Rps2-ps42, Lrrfip1, Lsr, Ly6h, Lyz2, Map2k3, Mapre1, Marchf11, Mat2b, Mcl1, Mgp, Mgst1, Mgst3, Mpi, Mrc1, mt-Co1, mt-Co2, Mt2, Myd88, Myl12a, Myl6, Naa20, Nfil3, Nfkb1,
Nfkbia, Ninj1, Nipsnap3b, Npm1, Nptn, Nr4a1, Nsd2, Nudt4, Odf2, P4hb, Pabpc1, Parp9, Pawr, Pcbp2, Pdia6, Pdp1, Pebp1, Pfkp, Pfn1, Phkg2, Phospho2, Pkm, Plaat5, Plec, Plscr1,
Plxnb2, Pomp, Ppp1r15a, Ppp2ca, Prdx1, Prnp, Prr13, Psmd8, Psme4, Ptbp1, Ptma, Ptpn12, Pvr, Qrich2, Rab20, Rab6a, Ran, Rangrf, Rbms1, Rbp1, Rcan1, Rdh10, Reg3b, Tmbim7, Arhgap20l1,
Dipk2a, Cfap161, Rbbp4l1, Rhob, Rin2, Ripk2, Rnaseh2a, Rnd1, Rpl23, Rpl39l1, Rpl8, Rpn2, Rps6, Rtn4, S100a10, S100a11, S100a9, Sat1, Sbno2, Scrn1, Sdc4, Sec61g, Siral2, Skil, Slc25a24,
Slc30a4, Slc7a6, Snrpb, Socs5, Sod2, Spa17, Spidr, St3gal4, Stard6, Stat3, Supt20h, Tagln, Tagln2, Tcea2, Tceal9, Tcp11, Testin, Tes, Tgm2, Timp1, Timp3, Tle3, Tmcc3, Tnfrsf12a, Tnfrsf1a, Tnip1,
Tpm4, Tuba1c, Tubb2a, Tubb6, Txn1, Ubb, Ube2d3, Ugdh, Uqcrfs1, Vcam1, Vcl, Vdac2, Vim, Wdr1, Wnt4, Xbp1, Xdh, Ybx1, Ybx3, Ywhag, Ywhah, Ywhaz, Zfp110, Zfp36, Zfp36l1,
Zfp36l2, Znhit1, Zwint, Zyx

Down-regulated or lower (294):
Macroh2a1, U2af1, Rps26, Rpl36a, Ndufa1, Fus, Inhbb, Rps20, Cyp17a1, Rps5, Glod4, Mtch1, Eif2s1, Chchd10, Cox6a1, Hao2, Serf1, Zdhhc20, Cyct, Hmgn5b, Hspa2, Pwwp3b, Eif3f, Uba52, Rpl18a,
Mageb16, Rpl15, Eid1, Rps7, Rpl13a, Fau, Dhcr7, Hmgb1-ps33, Uqcrb, Snrpg, Cox7b, Msl3l2, Unc119, Hyls1, Ddx6, Pdap1, Mrpl58, S100pbp, Baz1a, Ndufb3, Rpl29, Rab14, Fbxo3, Septin10, Tma7,
Pcgf5, Rnaset2, Idi1, Selenop, Rida, Uba6, Gkap1, Atp5pf, Rps3, Serbp1, Rpl31, Sec61b, Insl3, Set, Pacc1, Scara5, Srrm2, mt-Nd3, Cks2, Ass1, Sf3b1, Stag3, Rpl6, Mgat4b, LOC100910573,
Ndufb1, Cyp26b1, Arxes1, Vapa, Cul4a, Psmc2, Tusc3, Ociad1, Aldh7a1, Eef1g, Mxi1, Hnrnpu, Plppr4, Rpl7, Rbm5, Coprs, Arl3, Commd3, C5h8orf88, Pfn2, Nudt11, Skp1, Nnt, Rnf138l1, Sfr1,
Rpl24, Dbi, Med26, Nr0b1, Eif3m, Bbx, Tbpl1, Anp32b, Rpl34, Ola1, Nucleolin, Hmgb2, Rps29, Rps19, Appl2, Pgam1, Alad, Ggact, Rbbp4, Rpl23a, Uqcr10, Hacd3, Pfdn6, Mier3, Phgdh,
Ndufab1, Uchl1, Ppia, Svs5, Snx14, Nedd4, Stmn1, Ccng2, Sumo2, Slf2, Mrgbp, Add3, Sowahc, Cdc73, Rad21, Hmgcs1, Rpl19, Gtf2a2, Elovl2, Fads1, Glul, Dedd, Rps12, Mt3, Ndufa6,
Rpl27, Reep6, Fabp3, Zfand6, Rpl30, Tacc1, Rnf2, Tmsb10, LOC257642, Aldh18a1, Oxr1, Cfap126, Rps28, Rbbp7, Akr1c19, Cops6, Inha, Hmgn1, Rpl27a, Slc25a5, Polr2l, Ccnd2, Mif, Hnrnpa0, Sycp3,
Rps2, Piwil2, Pgpep1, Lta4h, Pja1, Psap, Rpl32, Elavl1, Abhd4, Cmas, Mrpl32, Fxr1, Slc7a5, Sdha, Tst, Gstm7, Glo1, Erh, Bltp2, Stx7, Rps16, Hmgcs2, Sugt1, Yjefn3, Rps18,
Ropn1l, Zfp280b, Mmd2, LOC100362049, Igfbp2, Rpl35, Pdha2, Marcksl1, Eef1b2, Swi5, Washc3, Lrrc58, Gja1, Hsd3b1, Prkra, Mdm4, Pcmtd2, Asns, Dhx36, Rplp0, Oat, Igf1, Sub1, Mrfap1, Gamt,
Ube3a, C1h19orf48, Itm2c, Tsx, Nono, Tsc22d2, Ndufa11, Rbm26, Ube2t, Anapc5, Lratd1, Acsbg1, Timp2, Tpt1, Slc25a30, Bcas2, Psmb7, Clstn1, Rpl21, Rps25, Rps8, Rpl26, Hnrnpa2b1, Cyc1, Hspe1,
Pdcd5, Qki, Rpl12, Rps15a, Eif4ebp2, Gstm1, Ubn2, Ctnnb1, Tex101, Mns1, Ube2s, Rnd2, H2az2, Mphosph8, Rps4x, Rps15, Rps11, Snrpel1, Chst1, Fuca1, Tecr, Gstm2, Dpysl2, Gsta1, Atp5pd,
Igfbp7, Uqcc2, Rps27, Aard, Ndufa2, Psat1, Rpl9, Pcgf6, Ndufb4, Itm2b, Lypla1, Tpst1, Cacybp, Col1a2, Ttyh1, Nfat5, Tmem184c, Nsa2, Tmem248

Study: GSE4514
